RAF1 overexpression human GSE42964 sample 1982
Homo sapiens, Enrichr library Gene Perturbations from GEO

Study: GSE42964
Set type: genes differentially expressed after knockdown, knockout, mutation or overexpression of the named gene
Resource: http://www.ncbi.nlm.nih.gov/geo/

Up-regulated or higher (304):
ACKR3, ACO1, ACTB, ACTG1, AKR1A1, ALDH1A1, ANXA1, AP2S1, APLN, ARHGDIA, ARL2, ASPSCR1, ATOX1, ATP5F1D, ATP5F1EP2, ATP5PD, ATP6AP1, BGN, BMP4, BRI3, BUD31, C1QTNF5, CABLES1, CCL2, CCN1,
CCN2, CCNF, CCNI, CDC20, CDH2, CDH5, CDK4, CENPB, CFL1, CISD1, CKAP4, CKS1B, CLDN11, CLEC14A, CMC2, CNN3, COL4A1, COL5A1, COL5A2, COL8A1, COLGALT1, COMMD4, COMMD7, COX7C, CRIP2,
CSNK1G2, CTXN1, CUTA, CYB561A3, CYC1, DAD1, DDB1, DKK1, DPYSL3, DUSP23, DUSP3, DYNLL1, DYNLT1, EBNA1BP2, ECHS1, EDF1, EDN1, EEF1G, EFEMP1, EIF3E, EIF3K, EIF4E2, ENG, EPAS1, ERAP2,
EVL, FAM171A1, FAM43A, FARSB, FAU, FCGRT, FKBP11, FTL, GINS2, GJC1, GLIPR1, GLIPR2, GLRX5, GNAI2, GNL3L, GNPDA1, GPX4, GSTK1, GSTP1, GTF3A, GTPBP6, H3-3A, H3P6, H4C3, HADH,
HES4, HINT1, HLA-A, HMGN1, HSP90B1, HSPB1, HSPE1, HTRA1, ICAM2, ID3, IFI27, IFITM2, IFITM3, IGFBP7, IL32, IMPDH2, IRAK1, JTB, JUND, KCNH6, KDELR2, KRT7, LAGE3, LAMP1, LAMTOR1,
LAMTOR4, LASP1, LDLR, LOC729603, LRRC74BNL, LYPD1, MAD2L2, MALSU1, MAPRE2, MARCHF4, MCUB, MDH2, MFNG, MGARP, MGP, MIF, MRPL14, MRPL17, MRPL18, MRPL23, MRPL41, MSH3, MT1A, MT1E, MT2A,
MYDGF, MYH10, MYH9, MYL12B, MYL6, MYL6B, NAXE, NCAPD2, NDN, NDUFA1, NDUFA11, NDUFA13, NDUFB11, NDUFB2, NDUFS3, NDUFS8, NEDD8, NFKBIA, NNMT, NOP53, NPC2, NT5DC2, NUCB1, NUDT14, ORC6,
P4HB, PARK7, PAXX, PCLAF, PDCD7, PDE4C, PEA15, PHGDH, PHPT1, PIEZO1, PIGY, PIN1, POC1A, POLR1D, PPP1R14B, PRCP, PRDX5, PRICKLE1, PRICKLE4, PRMT1, PSMB10, PSMB4, PSMB5, PSMB6, PSMC3,
PSME1, PTOV1, PTPN1, PTPRF, PTTG1, PTTG3P, RAB32, RABAC1, RACK1, RBX1, REXO2, RHOA, RHOC, RN7SL1, RNASEK, ROCK2, RPL13AP3, RPL13AP6, RPL18A, RPL19, RPL27, RPL27A, RPL31, RPL35, RPL35A,
RPL36, RPL41, RPLP1, RPN1, RPP21, RPS13, RPS14, RPS15, RPS18, RPS19, RPS20, RPS26P11, RPS27, RPS28, RPS5, RPS9, RPSA, RRAS, RTL8C, SEC61B, SEC61G, SERF2, SERPINE1, SF3B5, SGSH,
SIVA1, SLC25A3, SNRNP25, SNRPG, SQSTM1, SRP14, SRRT, SSR4, SSU72, STOML2, SUN2, SURF4, TAGLN, TALDO1, TBCA, THBS1, THEM6, TIMP2, TK1, TMBIM4, TMED9, TMEM106C, TMEM14C, TMEM183A, TMEM205,
TMEM258, TMEM43, TNFRSF12A, TNFRSF21, TPI1, TPM1, TPT1, TRMT112, TRMT5, TRRAP, TSPAN5, TSPAN9, TUBA1B, TUBB, TUBB4B, TXNDC5, TXNRD2, TYMS, UBE2C, UQCC2, UQCRQ, URM1, VKORC1, VWF, XPNPEP3,
YBX3, YIF1A, ZNF428, ZNF593

Down-regulated or lower (296):
CCT3, RGL1, NDUFS7, CAP1, AHCY, PPP1R18, ANXA2P1, PPM1F, GOT2, YWHAZ, PRR13, RPL39, RALB, NDUFS5, FDFT1, ACTA2, EMP1, PRSS3, WDR1, DUSP5, PABPC1, SAMM50, CLDN5, RNA28S5, SLC7A5,
SRSF9, FASN, TM4SF1, TPD52L2, SPRED1, RIPOR1, PECAM1, ESM1, NOS3, JAG1, RPL32, SLC27A3, NME1, HSP90AB1, MYL12A, MTCH1, TMEM256, MAP2K1, MAP4K2, PFN1, RPL10A, RPS17, RPL17, SRXN1, TXNDC12,
TUBA1A, GNG11, RBM14, SEPTIN9, HNRNPD, CSTB, SNRPD2, SERPIND1, MAPKAPK3, COPA, RPL30, EGR1, CAVIN1, ATP5F1B, TOMM34, DDX5, AMY1C, PRDX1, PSMB3, SNAR-A1, MORF4L2, GLTP, CHCHD10, GABBR2, NES,
MMP1, ARPC5, GARS1, YRDC, TTC4, GNS, CDC42EP4, ATP5F1A, SOX18, COX6B1, KLF2, RPS26, CIB1, SCARB1, HCLS1, CD93, PKM, CAPN1, EFHD2, GLUD1, CSRNP1, GHITM, YWHAQ, EIF2B2, TMEM230,
SERTAD1, IGFBP4, GLO1, ANXA2, NUDC, ENO1, FERMT3, PLSCR3, MRPS6, CCDC86, TSPO, RAC2, SAT1, EMP3, DCTPP1, TRNP1, RPL24, OAZ1, APP, MARCKSL1, ISG20, GATAD2A, UBC, PSMA6, RPS16,
ADAM15, RPL13AP20, TXN, CDR2L, ITGA5, CST3, IFNGR2, PRDX6, PTBP1, COX8A, TUBB3, FKBP1A, SAE1, EHD4, HDAC1, CAVIN3, KRT19, ANPEP, ARHGDIB, TFF3, NDUFB8, S100A6, GPI, TMSB4X, SFT2D1,
EIF4A1, CCND1, CCND3, CCT8, MSMP, GAL, TEAD2, RPL26, FSCN1, GPX1, CCT2, RPS12, ANXA5, TFPI2, IL33R, DYSF, PABPC4, RPS7, NUP93, SRRM2, UQCRFS1, PHLDA1, SLC75A1, BAG3, SEC61A1,
PFKFB3, PSMC1, PNP, MMS19, UQCRHL, MMP10, UBE2A, YWHAB, CD44, ACLY, CD81, ADAM19, ANP32B, HMOX1, ARPC5L, MSN, PLAT, RASIP1, EIF4A3, SHMT2, WBP2, CST1, NCOA4, JUN, SH3BGRL3,
DBN1, TMEM158, TWF2, MANF, CS, KIAA1191, CLIC1, NOL7, CDC37, MLLT11, PSMB7, VDAC1, TOX2, MALL, PODXL, HARS1, STC1, RHBDF1, RGS4, TIMP1, S100A10, TGM2, NBL1, PGK1, SRPX,
RPL6, NDUFAB1, RPS6, SLC20A1, SLC2A3, ITPR3, SMTN, RBM22, RPS27A, ITPRIP, ANGPT2, BCAP31, GSPT1, GIMAP4, MRPS30, TMBIM6, ZNF207, CXCL8, EHD1, EIF3D, CTSB, CCNA1, CALM1, TRIM8, SPOCK1,
DNAJC9, LSM2, GSTO1, IPO11, DUSP1, GPN1, RAB7A, PRXL2A, OSTF1, HMGA1, TRIB1, TNS3, EEF2, DRAP1, POLR2A, PLEK2, PHLDB1, CARM1, BOP1, ADGRG1, BHLHE40, EIF1, C1QBP, TUBB6, PSMD7,
DPYSL2, VIM, PSMD2, TMSB10, RPL29, JAM3, SH2B3, SS18L2, F2RL1, HGS, CSNK1D, TGFBI, LIPG, MRFAP1, FZD4, PGD, OAF, RNF149, YWHAH, BCL2L13, HSPA8
